# CRCGN009_HEPG2_24H:D11

Organism: Homo sapiens
Source: Harmonizome dataset Carcinogenome Chemical Perturbation Carcinogenicity Signatures
Set type: small molecule perturbation
Association: gene-small molecule perturbation associations by differential expression of gene following small molecule perturbation
Measurement: gene expression by L1000 assay

methyl carbamate 2.51 um perturbation at 24 h in HEPG2 (Carcinogenome)

Increased expression (1000):
TRHR, CCDC177, SLC18A3, CCDC70, CEND1, WNT3, ZBTB7B, VPS28, PPP1R13B, NYX, IFNW1, HOXA7, ANO10, NFKBIE, MSRA, RELB, PCDHA10, KLK15, IL1B, VWA7, CCDC186, FOXE3, WDR7, PGK2, PRAF2,
TBC1D10C, EMX1, LCN2, TPSG1, SYNE2, DNAH17, EDN1, CYP2R1, MYOD1, FOXH1, RPA4, CABP2, DFFB, DOC2A, GABRQ, GABRD, OMP, TAF1, PDGFRB, POU3F3, GHR, PEX11A, KIF26B, PARP1, TICAM1,
KCNH4, HLA-DMA, EVC, PTPN6, AGPAT4, FOXO4, GRIK4, INPP5J, CBR1, CBR3, SOX30, GPR173, LOXL1, AXIN1, SNAI1, RNASEL, STAP2, EPHB2, CBL, INTS3, SNTG2, ETV1, IKZF4, REM1, ATP1A3,
PTGS2, PRDM11, GRIN2D, BFSP1, OR1D4, TRIM46, OXCT1, ACTL7B, PNKP, TPSD1, RGL4, ANKRD10, ARSA, TGFB3, LIM2, PHKG2, EML3, BCL7B, CACNA1B, CACNA1F, PAX7, TEF, DUSP14, ZBTB48, EMC10,
SSTR1, BACE2, GAA, ADRB2, TEX13A, BTK, NANOS3, PPARG, SEMA6C, SLC5A2, ZBTB6, MLLT11, DNM1, GJA9, TRANK1, E2F2, FOXD2, NKX2-5, SLC25A13, KIT, GHSR, CATSPERG, HCN4, CCT8L2, STXBP1,
S1PR2, CDK6, CCDC92, PHKA1, OVOL3, RPL39L, C2CD2, ST3GAL5, CNTN6, PCMTD2, THBS3, ANO1, HEYL, KCNQ4, SPI1, RSU1, SATB1, ALX3, AANAT, FKBP6, MCHR1, OR10H2, SQOR, MINDY1, CIAO3,
EEF1AKMT4-ECE2, STIMATE, CPLANE2, SLC66A3, PPP1R2C, PRAMEF13, NPY4R2, POF1B, PAOX, ROM1, TEX14, TDRKH, PNMA3, TLE6, PDHA2, MROH7, FZD8, SULF1, PSPN, XIAP, DGKQ, MPPED1, AQP7, YBX2, POU6F2,
TMEM143, ERCC6, GPT, AGL, SCN1B, LOC122526780, ZNF75D, PTK2B, PDZD7, OSBPL7, TREH, OVOL1, MOK, FNDC8, HSFX2, CRYGA, JADE2, HES2, PCDHB1, ZNF343, FGF6, PDE6A, RFX1, TULP1, GOLIM4,
COMP, FAAP20, RBMXL2, H2BC11, ZBTB32, TRMT9B, DCAF13, ASIC3, CLDN14, APOL5, DOK3, SIRT4, ATP8B3, CLBA1, BMP8B, HOXB9, TESK2, SHH, BMP3, FAM204A, H4C7, AVPR2, MAP3K10, UCP3, FOXN1,
SGCB, PRDM8, TG, ELOA2, COL8A2, HOXA2, GPR176, DRD4, FOXD3, GUCY2F, ZNF804A, AJAP1, TUBAL3, NMUR1, LFNG, OPRD1, PCDHGA11, CAPN11, GTF2IRD2B, CDX4, PIK3R3, FUT2, GJC2, SCRN3, SHPK,
INSRR, TREX2, CCDC82, SLC34A1, FUT5, TSSK1B, TEX28, TSHR, ATP11B, GRK4, CYTH1, HOXA6, OPRL1, GFOD1, PAPOLB, PRDM5, NFKBIB, C1QTNF3, SLC22A13, EFNA2, GRM2, GRIK3, PITX3, CHRNB4, DUSP21,
NEUROG3, ABL1, LINC02210-CRHR1, SEMA6B, LIG4, HTR1D, GPR45, MYF6, KCNK1, KCNJ12, EHMT1, PRKCG, OXCT2, GMEB1, NTM, MUC3B, LSM14B, SLC26A4, HCN2, GPR20, ZCWPW1, NTN3, IL12A, TBKBP1, RTEL1,
LOC100652777, TAC4, ANGPTL2, TMLHE, FFAR3, ANKRD40CL, PITPNM3, LATS1, GPR132, OR7A17, PLEKHA6, NEUROG2, GPR68, OR2J3, GUCA1B, PPIL6, ARPIN-AP3S2, RBMY1J, TMEM223, CYTH3, SIX6, HOXD12, MMP17, PLAG1, SCN4A,
GNAT1, BRDT, CD47, ADM2, ZBP1, IL36G, IRGC, ZNF423, HS3ST3B1, RAPGEF1, MAGEB3, NPHS1, CDX1, ZNF407, FUZ, F2RL2, STON1-GTF2A1L, CD1B, OR11A1, SYNGR4, FMNL1, VILL, ADAMTSL2, TAF7L, SNX7,
SLC9A3, CCDC9, SLC30A4, RSPH6A, ZNF510, NGRN, FSTL4, PCDHA2, OR2F2, S1PR5, GPR50, SCNN1D, GLP2R, REEP2, PFKL, LRIT1, ANKH, TP73, VENTX, CNGA1, DDX51, LINS1, BRSK2, ZNF613, RERGL,
CRYBA1, BMP8A, NKX6-1, KIF24, ADGRE5, ING1, KCNAB3, CABP1, ADRB1, KCNC3, LY9, CYP2A13, IFNA8, NELL1, SOX1, NHLH1, FGF22, PRCP, NDST3, DNAAF8, ATP2B3, RAG1, PRSS50, LCN1, ZNF280B,
PTTG2, KCNA2, BTG4, MYO16, PIP4K2B, GIPR, MGAM2, ATP2A3, TNP2, MKRN3, WRNIP1, RXFP3, OR3A1, ZNF688, CRHR2, TACR3, ZNF157, ZNF480, ACR, SMAD9, FAM110D, CACNA1E, PARD6B, DGKI, RFPL1,
SRC, IL5RA, GSG1, PAPOLG, SLC25A31, BDKRB2, MMP25, NKX2-8, SIGIRR, GET1, OR2J2, MRLN, JAK3, CAMK4, MTNAP1, SOX21, PLA2R1, GPR25, LARGE1, ZNF711, NEU2, POM121L2, SNAP25, AGAP2, S100A5,
CABYR, BMP10, ADAM29, EPHA4, OTUD7B, GHRHR, DRD5, DCHS2, GNB3, CPT1A, CRYBA4, MS4A2, PKDREJ, HDGFL3, CCN4, TRPM2, KCNC1, PDE11A, ZNF324B, ADAM30, IDUA, RNF208, OMD, HOXB8, ACTL7A,
PRAMEF10, ANKRD7, TRIM31, TANC2, HOXA10, BRF1, MCOLN1, ACOXL, GCGR, SLC26A1, CASP2, RPS6KA6, WDR25, PFKFB1, PYGO1, HAPLN2, MYH13, DCAF4, PRKACG, ARHGAP15, CLDN9, GPRIN1, KCNV2, SHCBP1L, IRAK4,
MAPK11, KCNK13, OR10C1, S1PR4, XCR1, RAX, SH3BP5, FBXL8, TRIM11, NOVA2, SCRT1, CHRNE, MAGEB1, CDX2, DUSP13A, RGS11, CDC42EP2, GALNT15, KRTAP2-3, GPATCH2L, PKNOX1, ALX4, LMO1, CLUL1, SYP,
GUCY2C, KCNC4, DKKL1, PCDHGA9, PLEKHH3, LRRC3, CLTCL1, CPNE6, LMBR1, PLSCR2, GGT5, MNMIP1, ANKRD34C, ELMO1, SAMD4B, ZNF821, CARD14, GRK5, POU4F1, VAV3, OR1A2, ADAM18, HERC6, UNC5C, COLQ,
TCF15, UNC5B, PROP1, TSSK2, MSI1, CHRNB3, INSIG1, TULP2, KHDC1L, SLC16A8, SLC17A7, LINC02854, FOXO3, BSN, SLC12A9, CDK8, TEX12, LHX5, LGALS12, BNC1, IGFBP3, PTP4A3, HTR1A, BUB1B-PAK6, PAX8,
GABBR2, KAZALD1, GSDMD, ZBTB33, HCRTR1, SLC35A3, TCP10L, CEACAM4, TPD52L2, TFAP4, CBX2, AKAP4, CDK9, ARFRP1, BEST2, CEBPD, GP5, PPARD, DDX4, TSKS, GJA5, AP4M1, GPR63, GLI2, NTN1,
SYTL2, FAM135A, DLK2, SPATA31A3, SLC1A6, PML, PRKCQ, CATSPERB, TMEM121, ECE1, NPBWR2, CDK5R2, ST8SIA3, OR3A2, ADTRP, LIMD2, ASIC4, CCIN, SKI, MSH4, TRPM4, PRUNE1, MAPK4, CYLC2, CDH20,
KCND1, U2AF2, PYHIN1, LMX1B, NKX2-1, KRT37, VSX1, BCO1, ADGRG1, P2RX6, TIAM1, ADAM20, PER3, FOXB1, LHX3, SOCS3, HAND2, JPH2, TMEM209, RAB40C, PLCH2, MRM1, RAB40A, DOT1L, ADGRF1,
HYI, RAB3D, CNKSR2, LOC107985101, KMT2D, ZG16, ZNF428, KCNS3, SLC6A5, CISD1, SIGLEC15, TBX4, H1-1, CCDC121, CDH15, GPR162, GARRE1, KCNE1, OPN1SW, ZNF221, VPS53, LIPE, PTPRD, ANGPT4, HTR1B,
TRPA1, SHOX, KIAA1614, GDAP2, TRPC5, AMN, TRPM6, JAM3, HAAO, WNT8B, ARHGEF38, GALNT14, KSR1, ACBD4, MELTF, OR10J1, ZNF34, APBB3, HERC2, UBASH3A, HR, PDE5A, SUGCT, NEUROD2, EFNB2,
CABP5, PIWIL1, DLX6, KLHL21, RPL3L, EPHB1, AIPL1, H2AP, FSCN2, GABRA6, CCDC57, ADAM22, MROH9, LDHAL6B, CCDC40, CLMN, KCNH1, TIGD6, SLC6A7, MAGIX, HRH3, MYO1A, GRK1, SIRT3, PTGDR,
SPTLC2, KREMEN2, KNL1, PRRG2, RAC2, ADCY10, RNF17, CA5B, STRA6, SCN3A, LRRK1, NLGN4Y, MCPH1, NEUROD4, DLX5, DNMT3L, SPHK2, FGF8, HTR7, PRMT8, MPIG6B, ANKS1B, ZFP91, TFAP2B, NFATC1,
HTR3B, ASCL2, TLX2, TP53TG5, TMEM59L, FRMD1, CHRNA5, SGCA, PPARA, STAG3, PIH1D1, GJA3, FOXE1, FAM20B, CASP10, CENPO, KRTAP5-3, AVPR1A, DKK3, CXCR2, SPIN2A, OBSCN, RFX4, IKBKE, PLCB2,
AOC1, NID2, SRY, PARM1, POU6F1, PTCH2, GABRG3, FAM90A1, HPCAL4, KCNK7, IDE, CACTIN, TPO, A4GNT, ZNF154, ZNF446, SUV39H2, DDI2, DNASE1L2, CEP104, CELF3, JHY, KCNN1, APBA1, ACVRL1,
PCDHB12, ART3, GALR3, GBX1, HTR5A, ARRB1, CSGALNACT1, PLA2G5, NXPE4, DOCK9, MTNR1A, QPCTL, LRCH1, STAT3, GLT8D2, DCUN1D4, CXCR4, SLC2A4, EMILIN1, HDAC11, HLCS, TAS2R3, TTC22, BBLN, PLAU,
CDC14A, ZZEF1, PEX12, TEX13B, SLC25A12, ADO, COQ8B, PRKCE, ARHGEF1, ZFR2, OLIG2, SPMAP2, IFNA6, CRYGB, P2RX2, PIBF1, ETV7, LBX1, IL36A, SORBS3, GPR135, GUCA1ANB-GUCA1A, RUNX1, ELL, CNGB1,
ZNF124, ITGAX, PPEF2, TNP1, CHRNA4, LOC102723996, GFI1, MTA2, ADRA1D, HTR6, ZNF215, H2BC12, ETV6, KCNQ2, CCDC85B, FEZ2, FBXO24, GRIA4, EPHA3, APBB1, STMN3, TRPC7, BRS3, HIC1, PGRMC1,
ALOXE3, CNIH3, ATP1B4, NHLH2, BCL2L10, CNNM4, GCNT4, MDM4, RNASE12, SH2D3C, P2RY4, CLCN1, PHF7, TRPM8, LIPG, SLC38A12, PRKCD, EVA1B, PRAMEF26, G6PC2, GFM1, LRRC15, KLHL9, NR3C2, SIRT1,
GTF2E2, COL8A1, LGALS13, AP4E1, TOM1L2, OR2B6, KCNA4, ARMCX4, NECTIN1, GAL3ST4, GCM1, IL5, MGAT4C, PRND, CD177, VPS50, PCDHB13, BFSP2, CLSTN2, CNTN2, PSORS1C1, SYCP1, AIRE, ZNF391, IL36RN,
CAPN5, CPLX3, AGBL3, GALNT8, FOXC2, ST8SIA5, HAP1, SHANK1, TPSAB1, ZNRF4, EPHX3, TMPRSS5, CDSN, GFRA2, RCVRN, AFAP1, ALOX12B, ALLC, ERG, WSCD1, ALG12, TLL2, SGCD, OR2H2, IL24,
NFATC4, KCTD11, IMPG1, NOX1, CBFA2T3, ACVR2B, TAS2R13, RASA4, BTNL3, ZNF639, APOBEC3F, RIBC2, PRDM9, ENTREP2, CRH, PDGFB, ADRA2B, CCNP, SPAM1, MZB1, TRIM62, LMTK2, PRX, ATXN3L, ABCG4,
CNTFR, KANSL3, COL13A1, LRRC49, EXTL1, CCRL2, HRH2, PPP1R3A, CRYBB1, ERAP2, EMSY, ADPRH, GPC1, PPM1E, TCF3, SEMA3D, BRWD1, ZNF460, CAVIN3, RNF186, SLC1A7, ARID3A, PHF24, TFDP3, CHRNG

Decreased expression (1000):
PECR, LGMN, DPH2, FAT1, CDPF1, RFNG, UGDH, TMEM50A, UBE3C, PSMD2, HDAC2, CEBPA, CGRRF1, AURKB, GOLT1B, RPIA, LSR, TWF2, PSMB10, SLC7A5, ATP6V0B, HSD17B10, IGF2BP2, GALE, POLE2,
PSRC1, CCDC86, CNDP2, ARID5B, HACD3, MELK, NISCH, TIMM9, RBM6, SNX6, FABP5, TUBB6, ENOPH1, PGAM4, TERF2IP, KEAP1, SLC5A6, TRAP1, SACM1L, LDHD, DNM1L, PUF60, PYCR1, RRAGA, CDK7,
TOMM34, GDF15, COG7, DERA, STK25, CD320, LAP3, PCCB, FASTKD5, DECR1, FAIM, STMN1, STUB1, BLCAP, CEMIP2, TLCD3A, NLRP2B, SMARCD2, GLOD4, TCEAL4, MRPL4, UFM1, SMNDC1, CRYZ, APOH,
DDIT4, NUP93, CORO1A, SEC61A1, RUVBL1, ELAC2, HMGA2, ECH1, CCT5, NFKBIA, PMM2, IBTK, GMFB, CNPY3, BZW2, TRIB3, DCK, BDH1, SEC61G, PHKB, APOB, AP1G1, ALDOC, VCPKMT, AARS1,
PLS1, ZMIZ1, CMC2, SNRPC, BIRC2, PDZD8, PSMD7, VPS4A, BLVRA, CASC3, CLPX, SDHC, EIF3B, DUSP3, LAPTM4A, AFG3L2, TOPBP1, FOSL1, NIT1, YARS2, ABCE1, TUFM, SUCO, TEAD3, SUMF2,
CHMP1A, ECD, CTSL, YIPF3, GBE1, IGFBP1, GET3, NT5DC2, TATDN2, GAR1, CKS1B, PPP1R3C, ITIH2, MRPS10, TP53BP2, VDAC1, DNTTIP2, KRT23, KIFBP, PEX19, ASGR2, BYSL, PPP1R14B, MRPS18A, MTFR1,
PIPOX, RNASE7, SCFD1, CALM3, NDUFS2, MALT1, SAE1, POLR1A, HSPB1, MACF1, DDX47, HYOU1, FBF1, BLMH, ABCC2, HACD2, LHFPL2, POMP, CTTN, STAMBP, LBR, BRD7, PLOD3, ILKAP, ADGRG2,
TLE1, WDR83OS, CPB2, INHBE, SNRPA, SF3A3, WSB2, EXOSC8, ZDHHC7, BLOC1S1, MPHOSPH6, DAAM1, ABHD4, ZNF318, AHSG, TSPAN6, DDB2, PLIN2, FBXW4, HSPA9, MEA1, STXBP2, POGK, NCK1, NR1H2,
TXNL4B, PLOD1, UBA6, ARF6, WDR45B, APOA1, MAPK9, UGT2B28, DCAF6, RNMT, PSMA3, CPNE3, PFDN2, ATP7B, DENND1B, CDC45, PPIC, SHMT2, PPID, NPAS2, TMED1, PXMP2, PA2G4, CXADR, RALB,
NUDC, THAP4, HNRNPAB, PNN, LOC112694756, PTPRM, PEBP1, NRIP1, COQ9, THOC7, MCM3, SPG7, AHR, RNF10, IL17RB, PRPF38B, MTHFD2, TRAPPC4, MNAT1, POLR1B, DTYMK, SLC37A4, APOE, ZW10, PON3,
IST1, TES, BCL2L1, CCND3, RMDN3, PELO, JMJD6, APOA2, MRM3, ACY1, ENTPD6, ATP6V0C, SRFBP1, SUPT5H, VTN, RAN, IPO4, HEATR1, SMPD4, CPOX, FAM53C, NARS1, APOC1, ANXA7, SUPT16H,
PYGL, RBP4, PLS3, TGFBR3, CIRBP, DOK5, FOXM1, LRRC42, ATP5F1B, CIAPIN1, PNO1, LYPLA1-TCEA1, HSPA5, PDZD2, MRPS22, SPON2, GFUS, ATF6, CAPZA1, CALR, HSPB8, NFIL3, API5, ZNF512B, BAMBI,
COPS5, TAX1BP1, NCAPD3, RNF125, DNAJC15, RAP1GAP, KDELR2, RBKS, IFRD1, GNPDA1, WDR77, CARM1, DHX15, MYCBP, NDUFAF4, AADAC, FXN, DCTPP1, MTCH2, TSR3, DCTD, NUP54, PRCC, DUS1L, AP3M2,
CLTB, PPIP5K2, ACTN4, B4GALT3, KARS1, PSMF1, RBBP8, RHBDF2, HMG20B, FGG, NR0B2, NENF, ETFB, TUBB2A, CCT6A, LRRFIP1, ANXA8L1, DNAJB2, SLC61A1, SH3D19, HJURP, SAP30BP, LSM3, TOMM40, YRDC,
MAGED4B, ZNHIT6, MAP1LC3B, FEM1C, SERPINA7, FOS, OGFOD1, MAP2K1, FJX1, NDUFA10, MRPL39, NDUFA9, PPP2R3C, CLDND1, XRCC6, WBP11, WDR43, COPS4, CTNNB1, PLIN3, EEF1E1, AMBP, ERAL1, LOC128125814, DENND2D,
SEC23B, PYROXD1, NAE1, RPS5, FBXO11, TMED9, CTAGE8, NPIPB4, TBC1D8, ANGPTL8, CEP192, ST6GALNAC2, CHPT1, GATB, SNRNP25, COG2, MRPS35, CDC5L, TRIM26, PCBD1, GARS1, TUBB2B, EED, GRN, PCNA,
CSTA, TAF11, RAB5B, ERO1A, RMC1, PWP1, NDUFV2, CHD1L, SUZ12, IDH3B, EMC8, MAPK13, PPIF, GINS2, POLR3F, COPS8, CTPS1, SEC61B, CYB5R3, P4HA1, RBM7, GNG5, CARS2, KRT8, EMG1,
CUTA, ASCC2, ACTR10, PSMA5, PPP1R8, HSBP1, BSDC1, HSP90AB1, MLEC, MAIP1, FOXK2, PDCL3, FEN1, C1QBP, DNAJC9, GGA2, NOP56, FGB, DNMT1, TSR2, BABAM1, PDZK1, UQCR10, PAQR6, HNRNPDL,
PGRMC2, ABT1, LAMTOR5, RBM14-RBM4, APOO, TMEM45A, RBM15B, RPP40, UTP18, MGST2, SERPINB1, BST2, EMX2, UBE2V2, ADSL, WDR6, MPC1, ESYT1, TUBG1, APH1A, TUBB4B, LUC7L2, MYL12B, CLIP1, CASP3,
PLAC8, TMX1, IFNGR1, FGA, AIMP1, MRPL37, TMEM214, WBP2, UBA3, RWDD3, SULT2A1, GNAI2, ZNF274, VPS4B, EIF2B5, UBE2C, CAMK2N1, CKAP5, P4HA2, ISCA1, PSMC6, HNRNPH3, DYNLT3, ACSS3, RARS1,
IL32, GTF2H3, TGFBR2, PRNP, CSRP2, COPG1, SREK1, GPN1, PSMD1, MYC, C1QB, CCL20, LRRC61, TPGS2, ANAPC1, PTCD3, SRSF9, MAST2, MZT2A, ARFIP2, QTRT1, RDX, CCNI, NPLOC4, GCN1,
LAD1, P4HB, HSPE1, BCL6, LONP1, DENND5A, CCNA2, HSPA1A, CTSH, UAP1, MLH1, TIMM44, RABGGTB, STBD1, PTS, CDO1, ZYX, ARNT2, MYDGF, GINS1, POMGNT1, RBCK1, NFS1, DDX41, HMOX1,
SEC24C, PLXNC1, PSMA2, TCP1, MRPL33, TTYH1, APRT, ARCN1, PFDN1, ACTN1, C4BPB, SPATA2L, NECTIN2, MTCH1, POGLUT1, GTPBP6, GCH1, NQO2, CHUK, SAMM50, TBPL1, RRP12, CDK2AP1, PSMB6, LSM5,
SEH1L, RHOC, VRK2, ATOX1, NEMF, AGPAT1, PACSIN3, SMG8, ANP32A, FERMT2, COLGALT1, SDHD, H2AZ1, KRABD4, MAPRE1, TSPYL1, TCTA, INTS12, CCDC59, CSE1L, JPT1, NUCKS1, RANBP10, CSNK2A2, CD2AP,
PAF1, PIEZO1, KIF2A, SERINC1, USP39, WAPL, ZDHHC4, NHERF1, CAPN7, OFD1, PNPO, H2AX, NCKAP1, DAB2, LARS2, DDX19A, SAA4, PDGFC, ITGB1BP1, MS4A4A, SPINK2, RNF4, ZWINT, SLC17A5, TFPI,
LGALS8, DARS1, GRPEL1, APMAP, CDC42, HDAC3, MT1X, PON2, ARF4, CHMP4B, GOLT1A, IFRD2, DDB1, PRR13, BMS1, HS2ST1, SLBP, DNAJA3, EPS8L2, BEX2, CPSF4, CD59, WDR12, DHX38, MPC2,
IRF8, CMAS, GMPPA, PSMC3, RAB32, POLR3B, AIMP2, FGL1, GPKOW, GATAD2A, RFC4, SYNCRIP, RNASE6, VEGFA, FAM13B, ITGAE, TIPARP, ATIC, MARCHF5, CFDP1, CAPRIN2, TRAPPC6A, MRPL42, SIAH2, PMF1-BGLAP,
RNF128, LMO2, SQSTM1, RNASE2, SYPL1, DUSP6, EIF2B3, CMPK1, CHFR, METTL17, TNFRSF12A, COMMD1, SRSF2, RAB8A, URI1, GABARAPL2, CCT7, FBXO9, COMMD9, LYZ, SLC6A8, AP5M1, SUB1, CRYAB, PPP2R5D,
SNX24, GRSF1, TARS1, NAPG, PSMC4, RIDA, SSR1, ABCB1, DDA1, MLF2, DTL, RAB7A, EI24, CTDNEP1, NIPSNAP1, MDH1, PAM16, RNF187, NHP2, APP, YARS1, TIMM17B, CLPP, SLC75A1, SNRPD2,
PTDSS1, NDUFS1, ACOT2, TMBIM6, TERT, TCN1, NR2F2, ABCD3, TFB2M, CCDC91, PCNP, PRPSAP1, WDR82, PDF, RGN, ZNF136, RTCB, LRRC59, NCSTN, YIF1A, RNF2, RRM1, GCA, PUM3, ARL6IP4,
CDKN3, CERS2, TFRC, PEA15, PPT2, PRDX1, OSBPL11, SPTAN1, ABCF3, UGT2A3, FGF9, CLTC, TGFBI, UQCRFS1, AGMAT, CTNND1, AUP1, SMYD5, DDRGK1, ENO1, CCNL1, VAPA, HNRNPM, PEPD, NSUN5,
DNAJC5, GOLGA4, ZNF593, C3, PSMB2, CD58, TBC1D4, CMTR1, VTA1, CHMP2B, GOT2, COASY, SLC7A11, PTPRF, GADD45A, UBE2K, ARFGAP3, PLEKHB1, TRIB1, ODAM, IRAK1, RPL37A, ARGLU1, LONP2, TPM4,
CDK2, NRBP1, TJAP1, PMPCA, DNAJC7, MAN2A1, NIT2, HDLBP, NACC2, NAP1L4, GNA12, VPS35, CD164, RALGAPA1, KCTD5, UNG, NME1, CTBP1, LZTS3, A2M, PHF21A, EIF2S1, ADGRG6, PIR, GLDC,
LPGAT1, S100A1, GOLGA7, KDSR, NUDCD3, CTSA, PSMD8, FTL, BTAF1, ETF1, PRMT5, ETFA, TPX2, TCTN2, BPNT1, ZNF266, SNX17, EIF1, ECI2, RBM8A, AHSA1, ECM1, GTPBP2, GCFC2, DBR1,
MCFD2, CDK5RAP1, NUP153, ATG14, NIP7, EIF4G1, SLN, TTC27, HLA-C, DMXL1, PAICS, DNAJA2, ENY2, SEC22B, HOXB2, OGFRL1, NMT1, PRP4K, ZNF562, OSTM1, EIF3G, EIF4E, BLVRB, MKNK2, KYNU,
CYP1A1, RNF11, ZNF281, HIRIP3, PLEKHA5, YAP1, HLF, SPCS1, SCD5, WASF3, SEMA3B, SERPINE2, ANAPC5, METTL13, ZNF426, ORC6, TARBP1, SNX3, SEZ6L2, CCNH, OSGEP, EBLN2, EXOC5, SLC3A2, CD63,
CNIH1, COXFA4, PPP6R1, SNRPF, NDUFC2, KAT2A, PDK4, SMIM40, TM9SF2, PSMG1, CCT3, NUP155, MCM5, NDUFA7, EIF4H, FNBP1L, ARMC8, ZNF395, NOP16, METTL1, ZBTB35, BRIX1, MICAL1, ALCAM, ARAP2,
RBMS1, PERP, HPD, RNPS1, MRS2, TNNT2, PHLPP1, HOPX, DNAJC2, TRIAP1, MAFF, PPRC1, LAMTOR3, SLC2A1, TSR1, SRPRB, NDFIP1, NOP2, ECI1, CYCS, NCAPG2, MTHFSD, TUBA1B, MFF, NELFE,
ID2, TOMM6, ATG101, IGFBP7, FKBP4, STAB1, XPO6, ELOVL1, CBX3, DKK1, ELOVL2, POLR3E, ARG2, MDN1, SERPIND1, VTI1B, MOGAT1, SERPINA1, USB1, SEPTIN2, PHLDA2, TRIP6, BCS1L, PCBP1, PSAT1,
DCPS, ITPA, TMSB10, WDR26, RAI14, ADISSP, RPAP3, UROS, NAT10, IP6K2, GRWD1, HACL2, CENPN, VAMP8, TUBA1C, PSMB5, UBC, MGAT4B, TK1, DARS2, ZNF140, GC, GCSH, VANGL1, BFAR
